Set: CUEDC2
Species: Homo sapiens
Database: Harmonizome dataset CM4AI KOLF21J CRISPRi Gene Perturbation Atlas
Description: CUE domain containing 2.  (NCBI Entrez Gene Database, 79004)
Set type: gene perturbation
Association: gene-gene perturbation associations by differential expression of gene A following perturbation of gene B
Measurement: gene expression by RNA-seq

Increased expression (208):
TEX11, EIF2S3B, RGPD3, ZEB2, CLRN1, ABCG5, MYBPC1, GPR26, HRCT1, TDO2, AMPD1, PARVG, MEIOSIN, P2RX3, DES, VSIR, NACA2, MUC5B, GJB1, CLEC12A, AZGP1, TXLNB, RASSF10, HYAL4, PCDHB6,
SLC6A2, UGT1A1, SLC5A1, IGFL3, SIGLECL1, LYVE1, SIGLEC1, CORO2A, UBE2NL, BMP5, NPIPA8, RIMBP3C, DLL4, CD69, ACER1, OR2AJ1, PTGER1, SP7, SPINT3, MYOM3, FLI1, BFSP2, SLC30A4, ARHGAP36, LOC124906010,
MT3, PTH1R, TYROBP, RD3, STMN4, TMIGD1, OTOR, SPATA31G1, SPATS1, NECTIN4, RHEX, CFAP206, CCDC190, G6PC1, CCDC198, ALPG, STYXL2, STING1, HR, SAG, ASB5, ULBP1, OR51B5, C4orf17, SVEP1,
IZUMO4, FRMD7, ZNF98, PLVAP, CYP3A4, MIP, FOXC1, LRRC70, HAL, GPR132, S100B, CCR8, PRR18, CREB3L3, LAPTM5, SIDT1, CSTA, CLDN34, CEBPE, ZNF541, OXGR1, EMX2, NOG, KCNK4, CABP7,
SLC40A1, GPR50, PRPF4, FZD1, MC5R, SUN3, CST5, HOXD1, OR52N5, DRC1, TTC24, IL27, SERPINB3, HIGD2B, TSPYL6, DMRT1, DMRT2, FCRL1, DEFB135, CHRNA1, TFAP2A, MUC15, MAB21L2, CARD9, CLCA4,
SNTN, MSLN, HRG, RAB7B, FAM81B, ANGPTL3, SPINT4, POTEC, MRGPRX3, PSORS1C2, ZNF215, SLITRK6, ZNF662, FAM9C, EPHB3, ADIRF, GCKR, GYPE, CYP2A13, PRAP1, PCGF6, DDX23, FAM13A, OGA, ARPC4,
FECH, PLEKHA7, MTERF2, NOX3, HLF, ZC3H13, PPP4R3A, YWHAB, POFUT3, ZNF736, NAB2, SLC16A2, PLCD4, CXCR6, KCNRG, LPA, C20orf203, PGS1, DNM1L, RPRML, TMEM255B, GADD45GIP1, CIAO3, RGPD1, CSNK1G2,
TSPAN16, CLYBL, BUD13, PLXNA2, RBM45, PIGQ, TCN1, DDX25, HK2, GABRR2, ASMT, C15orf61, XPO7, PIGG, TXLNG, EID2, CD38, ZRANB1, LDHA, ST3GAL3, LHFPL5, ZNF692, POGZ, EIF4B, VPS50,
ZBED5, CPSF6, PIGF, AGO4, H1-5, SH3BGR, COQ4, ACY1

Decreased expression (90):
ZNF835 ICAM2 CYP27B1 MROH6 DNALI1 REP15 RASA4 MYO1C GNGT2 TPH1 CD22 CHCT1 OR51I2 CEP295NL ST18 OXT ANO3 TRIM7 DLK1 RSL24D1 USH1G COLEC10 ALDH8A1 AP1M2 MKI67
SLITRK1 CLIC2 CEP70 TCF4 GBA1 RBM17 GSTP1 FAIM PEX6 C21orf58 CFAP90 DYNLT2 RGS6 ST8SIA1 GLRX5 CENPP LPAR3 BOLA3 BDH2 SELENOP BTG3 C19orf84 HIVEP3 RNF125 ROCK2
MPHOSPH6 ORMDL1 IGFBP7 TBX15 ZNF507 THY1 RAG1 IFI35 CSTF1 H1-10 FOXJ1 BBOF1 FUOM CD4 ZNF404 ATXN2L TEX9 ZNF302 ZNF71 H4C16 GAGE10 GPRC6A NMT1 DCAF12L1 HYOU1
RAD54B CAPG AP3D1 AVEN CAMTA1 CHCHD2 ATP2A2 CDK2AP2 SRSF1 DPM2 PNISR LETM2 METTL6 OGFOD3 ELAC2
